USP27X
Homo sapiens, CM4AI KOLF21J CRISPRi Gene Perturbation Atlas, Harmonizome

Up-regulated genes (288):
ACAD10, ACHE, ACTA1, ADAM18, ADAMTSL3, ADGRD2, AGPAT2, AK2, AKAP12, AMN, ANKRD1, APPBP2, ARG1, ARHGAP15, ARHGAP26, ARHGEF15, ARHGEF38, ARL13A, ASAH2B, ATP5MGL, AZIN2, B3GNT8, BARX1, BCL2L14, BFSP2,
BTBD18, BTN3A3, C10orf105, C12orf76, C1orf87, C20orf144, CASP8, CCDC82, CCL25, CCNYL1, CD1C, CD5, CFAP47, CIITA, CIROP, CMTM2, CNOT9, CNTFR, CNTN4, CORO2A, COX7B2, CPLANE2, CPLX1, CPNE5, CR1,
CRLF2, CSGALNACT1, CTRL, CTSS, DAPL1, DCAF12L1, DEFB134, DNAI1, DNM1, DPH2, DPYSL3, DRC1, DSP, DYDC1, DYM, DYNC2I2, EPHB3, EPHX4, ESR1, F2RL2, FAM133A, FAM153A, FAM186B, FBXW7, FGF10,
FGF8, FKBP6, FMO2, FNDC1, FST, GABRB1, GAD1, GALR2, GDPD4, GLE1, GLIPR1L2, GLYCTK, GMPR2, GNAT3, GOLGA3, GOLGA8H, GPR141, GPR162, GRIN2D, GSTT4, H2BC8, H3C1, H4C13, HAS3, HCRTR1,
HEBP1, HEG1, HENMT1, HES3, HESX1, HIF3A, HSD17B8, HSPA5, HTR6, HTRA4, IFRD1, IGFBP5, IL11RA, IL18R1, IL1RAPL1, IL6ST, IL9R, IRF9, IRGM, ISLR, ITGA10, ITGAD, KASH5, KCNMB1, KCNV1,
KDM4D, KIAA1217, KIAA2012, KIF12, KLK15, KNOP1, KRT8, KYNU, LAMP3, LCN8, LDB3, LEFTY2, LHX3, LHX5, LIPK, LIX1, LMX1A, LRRC38, LRRC4C, LRRIQ4, LY6K, LY96, LYST, MACF1, MAEL,
MAPK8IP2, MARK4, MCTP2, MEPE, MFAP5, MROH5, MS4A12, MS4A5, MST1R, MUSTN1, MYH7B, MYL4, MYLK4, MYO16, MYOT, MYPN, MYZAP, NAGS, NAT2, NDUFA1, NEK10, NIM1K, NKX2-5, NPEPPS, NPFF,
NPSR1, NR1I3, NRGN, NTRK2, NWD1, OR2AG2, OTOP2, P2RX2, P2RY11, P2RY2, PARP15, PATL1, PCDH7, PCDHA12, PCDHGA12, PEBP4, PGBDF, PIWIL2, PKDCC, PLA2G4D, PLB1, PLK5, PLPP4, PMP2, PNLDC1,
POMC, POU2F3, PRND, PROX1, PRRT3, PSCA, RAB1B, RAP1GAP2, RARB, RGL1, RGMB, RHOU, ROM1, S100B, S1PR1, SAMD11, SCNN1B, SCT, SDR9C7, SERPINA5, SERPINB5, SERPINE3, SFTA2, SHC3, SHLD3,
SHTN1, SIK1, SIX3, SIX6, SLC22A9, SLC38A8, SLC41A3, SLC45A3, SLCO1B3, SLX1A, SMIM1, SNPH, SOX15, SOX2, SPATA16, SPATA31H1, SPDYE2B, SPMAP1, STOML3, SULT1A2, SYTL5, TBX1, TDP1, TDRD6, TM4SF20,
TMEM154, TMEM275, TMEM79, TMEM86B, TMEM88, TMIGD3, TMPRSS11F, TMSB4X, TNFRSF17, TNFSF4, TNN, TPH1, TPRX1, TRIM7, TRMT2A, TRRAP, TSNAXIP1, TSPAN8, TTLL9, UBE2R2, UGT1A9, USP38, UTS2R, VAV1, VAX2,
WDR87, WFDC1, WIPF1, WNT16, WT1, YAF2, ZFP92, ZIC4, ZNF112, ZNF441, ZNF473, ZNF679, ZNF816
